CPC020 MCF7 24H-BRD-K44276885-10.0
Homo sapiens, Enrichr library LINCS L1000 Chem Pert

Set type: genes differentially expressed after treatment with a drug or compound
Resource: https://clue.io/

Up-regulated or higher (10):
NSUN6, ABI2, TJAP1, KRIT1, GFAP, CEBPZ, PKP3, EN2, CHD5, HUS1

Down-regulated or lower (9):
AP3S2, CDK2, DNAJC9, GABRA4, GAPDH, HLF, HLTF, MKNK1, TARBP1
